# CPC012 HA1E 6H-BRD-K68588778-10.0

Organism: Homo sapiens
Source: Enrichr library LINCS L1000 Chem Pert
Set type: genes differentially expressed after treatment with a drug or compound
Resource: https://clue.io/

Up-regulated or higher (70):
- PSMB10 (proteasome 20S subunit beta 10)
- ADD3 (adducin 3)
- FASTKD1 (FASTK mitochondrial RNA regulator 1)
- DNTTIP2 (deoxynucleotidyltransferase terminal interacting protein 2)
- MAPRE3 (microtubule associated protein RP/EB family member 3)
- EHD2 (EH domain containing 2)
- PROS1 (protein S)
- ZNRF4 (zinc and ring finger 4)
- AKAP13 (A-kinase anchoring protein 13)
- APOE (apolipoprotein E)
- KRT5 (keratin 5)
- IPO9 (importin 9)
- ENTREP3 (endosomal transmembrane epsin interactor 3)
- CMAS (cytidine monophosphate N-acetylneuraminic acid synthetase)
- AAK1 (AP2 associated kinase 1)
- JMJD7 (jumonji domain containing 7)
- ELK4 (ETS transcription factor ELK4)
- RBM15B (RNA binding motif protein 15B)
- HUNK (hormonally up-regulated Neu-associated kinase)
- RETREG2 (reticulophagy regulator family member 2)
- ZNF84 (zinc finger protein 84)
- PLPBP (pyridoxal phosphate binding protein)
- ZP2 (zona pellucida glycoprotein 2)
- GRID2 (glutamate ionotropic receptor delta type subunit 2)
- CUL5 (cullin 5)
- TBC1D31 (TBC1 domain family member 31)
- ZNF839 (zinc finger protein 839)
- DYNC2LI1 (dynein cytoplasmic 2 light intermediate chain 1)
- CREB1 (cAMP responsive element binding protein 1)
- GNAI3 (G protein subunit alpha i3)
- CNDP2 (carnosine dipeptidase 2)
- AURKA (aurora kinase A)
- MNAT1 (MNAT1 component of CDK activating kinase)
- SNCA (synuclein alpha)
- MARS1 (methionyl-tRNA synthetase 1)
- C2CD5 (C2 calcium dependent domain containing 5)
- ACBD3 (acyl-CoA binding domain containing 3)
- COX7B (cytochrome c oxidase subunit 7B)
- CEP76 (centrosomal protein 76)
- CNOT4 (CCR4-NOT transcription complex subunit 4)
- BCKDK (branched chain keto acid dehydrogenase kinase)
- ADH5 (alcohol dehydrogenase 5 (class III), chi polypeptide)
- ACHE (acetylcholinesterase (Yt blood group))
- DHX38 (DEAH-box helicase 38)
- TRIM13 (tripartite motif containing 13)
- COX7A2 (cytochrome c oxidase subunit 7A2)
- COL8A2 (collagen type VIII alpha 2 chain)
- DEFB1 (defensin beta 1)
- TANK (TRAF family member associated NFKB activator)
- CENPN (centromere protein N)
- HTR3A (5-hydroxytryptamine receptor 3A)
- DNAH9 (dynein axonemal heavy chain 9)
- CPA4 (carboxypeptidase A4)
- CDH3 (cadherin 3)
- ASRGL1 (asparaginase and isoaspartyl peptidase 1)
- FBXL6 (F-box and leucine rich repeat protein 6)
- NR3C1 (nuclear receptor subfamily 3 group C member 1)
- WASHC3 (WASH complex subunit 3)
- ARAP2 (ArfGAP with RhoGAP domain, ankyrin repeat and PH domain 2)
- C5 (complement C5)
- CHD3 (chromodomain helicase DNA binding protein 3)
- MVP (major vault protein)
- EDA (ectodysplasin A)
- DSP (desmoplakin)
- SGF29 (SAGA complex associated factor 29)
- STX1A (syntaxin 1A)
- ANK2 (ankyrin 2)
- FRS2 (fibroblast growth factor receptor substrate 2)
- NTRK1 (neurotrophic receptor tyrosine kinase 1)
- PRPF4 (pre-mRNA splicing tri-snRNP complex factor PRPF4)

Down-regulated or lower (60):
- DPP6 (dipeptidyl peptidase like 6)
- CCDC40 (coiled-coil domain 40 molecular ruler complex subunit)
- APC2 (APC regulator of Wnt signaling pathway 2)
- ESRRA (estrogen related receptor alpha)
- ZNF783 (zinc finger protein 783)
- LAMP5 (lysosome associated membrane protein 5)
- ARHGAP25 (Rho GTPase activating protein 25)
- FAM149B1 (family with sequence similarity 149 member B1)
- CDK10 (cyclin dependent kinase 10)
- CCL18 (C-C motif chemokine ligand 18)
- JPT2 (Jupiter microtubule associated homolog 2)
- CACNG5 (calcium voltage-gated channel auxiliary subunit gamma 5)
- BTN2A2 (butyrophilin subfamily 2 member A2)
- HLA-DMA (major histocompatibility complex, class II, DM alpha)
- CALM1 (calmodulin 1)
- LDB3 (LIM domain binding 3)
- PRCP (prolylcarboxypeptidase)
- SH3BP5 (SH3 domain binding protein 5)
- BCR (BCR activator of RhoGEF and GTPase)
- ZNHIT2 (zinc finger HIT-type containing 2)
- ARID5B (AT-rich interaction domain 5B)
- EML3 (EMAP like 3)
- MACROH2A1 (macroH2A.1 histone)
- CEP85 (centrosomal protein 85)
- AGK (acylglycerol kinase)
- DKK3 (dickkopf Wnt signaling pathway inhibitor 3)
- LINC01565 (long independently transcribed non-coding RNA 1565)
- PTPN1 (protein tyrosine phosphatase non-receptor type 1)
- RC3H2 (ring finger and CCCH-type domains 2)
- HOMER2 (homer scaffold protein 2)
- ECEL1 (endothelin converting enzyme like 1)
- NALF2 (NALCN channel auxiliary factor 2)
- RAB11B (RAB11B, member RAS oncogene family)
- LPGAT1 (lysophosphatidylglycerol acyltransferase 1)
- ICOS (inducible T cell costimulator)
- HTR5A (5-hydroxytryptamine receptor 5A)
- DHX29 (DExH-box helicase 29)
- DHDDS (dehydrodolichyl diphosphate synthase subunit)
- TSKU (tsukushi, small leucine rich proteoglycan)
- AMACR (alpha-methylacyl-CoA racemase)
- CEP57 (centrosomal protein 57)
- CLEC4M (C-type lectin domain family 4 member M)
- C2 (complement C2)
- CCDC33 (coiled-coil domain containing 33)
- CACNG4 (calcium voltage-gated channel auxiliary subunit gamma 4)
- C11orf71 (chromosome 11 open reading frame 71)
- AKIRIN2-AS1
- TIMM9 (translocase of inner mitochondrial membrane 9)
- CDC40 (cell division cycle 40)
- BSPRY (B-box and SPRY domain containing)
- ASIC2 (acid sensing ion channel subunit 2)
- CCDC59 (coiled-coil domain containing 59)
- AQP1 (aquaporin 1 (Colton blood group))
- TCERG1 (transcription elongation regulator 1)
- PPIL2 (peptidylprolyl isomerase like 2)
- HLA-DRA (major histocompatibility complex, class II, DR alpha)
- SMNDC1 (survival motor neuron domain containing 1)
- DPH2 (diphthamide biosynthesis 2)
- CENPC (centromere protein C)
- ITGB3BP (integrin subunit beta 3 binding protein)
